CPC014 PC3 24H-s1118-10.0
Homo sapiens, Enrichr library LINCS L1000 Chem Pert

Set type: genes differentially expressed after treatment with a drug or compound
Resource: https://clue.io/

Up-regulated or higher (59):
TAPBPL IL16 NRP2 NOS3 CACNA1I ADH5 KIF15 PTGDR KIF22 IGF1R TRPM3 ATF1 CYP2W1 ADD3 KCNJ1 SEC63 IL22RA1 ARHGAP28 SNCA OR2B2 ARID4B ALDH1L1 AP1S1 HSPA1L IDUA
HNRNPH3 KHSRP MARS1 ASRGL1 CDX1 DPT SRCAP IL17RC APOOL CDC14A NR0B2 ZNF33B ADRA1A INTS9 CLEC16A KRT4 AAGAB RTN3 NEU2 APOE IGLV6-57 BEX4 DNAJC6 L1CAM ADSL
CASKIN2 CLCNKB KDM4A DYNC1LI2 NPHP4 GRIK1 RFC5 GRM4 ENTREP3

Down-regulated or lower (60):
- ACTB (actin beta)
- ADAM17 (ADAM metallopeptidase domain 17)
- ADCY2 (adenylate cyclase 2)
- AMH (anti-Mullerian hormone)
- AMZ2 (archaelysin family metallopeptidase 2)
- ANKRD2 (ankyrin repeat domain 2)
- ANXA2P2 (annexin A2 pseudogene 2)
- AP3S2 (adaptor related protein complex 3 subunit sigma 2)
- APOC1 (apolipoprotein C1)
- ARHGAP25 (Rho GTPase activating protein 25)
- ASB1 (ankyrin repeat and SOCS box containing 1)
- ATP5MJ (ATP synthase membrane subunit j)
- ATP8B4 (ATPase phospholipid transporting 8B4 (putative))
- BABAM2 (BRISC and BRCA1 A complex member 2)
- BCL7A (BAF chromatin remodeling complex subunit BCL7A)
- C2CD2 (C2 calcium dependent domain containing 2)
- CALML5 (calmodulin like 5)
- CAPRIN1 (cell cycle associated protein 1)
- CD84 (CD84 molecule)
- CD86 (CD86 molecule)
- CENPA (centromere protein A)
- CENPE (centromere protein E)
- CES3 (carboxylesterase 3)
- CNTLN (centlein)
- COL5A1 (collagen type V alpha 1 chain)
- DEGS1 (delta 4-desaturase, sphingolipid 1)
- DUSP3 (dual specificity phosphatase 3)
- EED (embryonic ectoderm development)
- EGFR (epidermal growth factor receptor)
- ERG (ETS transcription factor ERG)
- ESRRA (estrogen related receptor alpha)
- ESS2 (ess-2 spliceosome associated protein)
- FCAR (Fc alpha receptor)
- FERMT2 (FERM domain containing kindlin 2)
- FGFR2 (fibroblast growth factor receptor 2)
- FOXG1 (forkhead box G1)
- FXYD3 (FXYD domain containing ion transport regulator 3)
- GFI1B (growth factor independent 1B transcriptional repressor)
- GMIP (GEM interacting protein)
- GNAS (GNAS complex locus)
- GRN (granulin precursor)
- H2BC5 (H2B clustered histone 5)
- HROB (homologous recombination factor with OB-fold)
- JMJD6 (jumonji domain containing 6, arginine demethylase and lysine hydroxylase)
- LSR (lipolysis stimulated lipoprotein receptor)
- MAPKAPK5 (MAPK activated protein kinase 5)
- MICALL1 (MICAL like 1)
- MRPS2 (mitochondrial ribosomal protein S2)
- MYL9 (myosin light chain 9)
- NPEPL1 (aminopeptidase like 1)
- OXCT1 (3-oxoacid CoA-transferase 1)
- PHGDH (phosphoglycerate dehydrogenase)
- PRKACA (protein kinase cAMP-activated catalytic subunit alpha)
- PSME2 (proteasome activator subunit 2)
- SATB1 (SATB homeobox 1)
- STAT5B (signal transducer and activator of transcription 5B)
- TIMM17B (translocase of inner mitochondrial membrane 17B)
- UFM1 (ubiquitin fold modifier 1)
- ZC2HC1C (zinc finger C2HC-type containing 1C)
- ZNF586 (zinc finger protein 586)
